Organism: Homo sapiens
Source: Harmonizome dataset LINCS L1000 CMAP Signatures of Differentially Expressed Genes for Small Molecules
Set type: small molecule perturbation
Association: gene-small molecule associations by differential expression of gene following small molecule perturbation
Measurement: gene expression by L1000 assay

Increased expression (84):
KDM3A, IFITM1, FAR2, COMT, CDK7, HBP1, ANK3, GRB7, BLNK, GALNT7, SLC2A10, GSN, RNASE1, CYFIP1, AMIGO2, HES1, EFNA1, ENGASE, ITGB5, DEPP1, SMAD3, PBLD, EIF3D, CD55, OBSL1,
ABCC5, ZNF277, TPP1, KLHL24, RPL36, NEAT1, ZNF22, MAFF, TCF7L2, MVP, BZW2, MYO6, DSG2, EEF1A2, SCRN1, GATA6, IMPDH2, IER3, KLHDC2, LINC00342, DAPK1, MGLL, REG3A, F2RL1, SERPINB6,
HNMT, CHAC1, VNN1, CYTH1, FRMD4B, NOP53, TOMM20, HEBP1, SOX9, RSL1D1, SERPINE1, AGR2, PCMTD2, PLAGL1, COLEC12, SPTLC2, 1060P11.3, DAB2, RND3, RAB11FIP1, ELF3, TRAF5, OAS1, IL18, FOXO3,
ABCG1, PLTP, TNFSF10, NEDD9, PLXNB2, BEX3, MET, GPRC5A, CEACAM6

Decreased expression (89):
- FOS (Fos proto-oncogene, AP-1 transcription factor subunit)
- WSB2 (WD repeat and SOCS box containing 2)
- TPSB2 (tryptase beta 2)
- CCNA2 (cyclin A2)
- HSPH1 (heat shock protein family H (Hsp110) member 1)
- CKS2 (CDC28 protein kinase regulatory subunit 2)
- SERPINA1 (serpin family A member 1)
- FASN (fatty acid synthase)
- PPIC (peptidylprolyl isomerase C)
- ALDOC (aldolase, fructose-bisphosphate C)
- NAT1 (N-acetyltransferase 1)
- GREB1 (growth regulating estrogen receptor binding 1)
- CYCS (cytochrome c, somatic)
- PBX3 (PBX homeobox 3)
- INSIG1 (insulin induced gene 1)
- DHCR7 (7-dehydrocholesterol reductase)
- DTL (denticleless E3 ubiquitin protein ligase adapter)
- CXCL9 (C-X-C motif chemokine ligand 9)
- CDKN3 (cyclin dependent kinase inhibitor 3)
- IGFBP4 (insulin like growth factor binding protein 4)
- POSTN (periostin)
- NUSAP1 (nucleolar and spindle associated protein 1)
- SCD (stearoyl-CoA desaturase)
- TUBG1 (tubulin gamma 1)
- KRT15 (keratin 15)
- TPSAB1 (tryptase alpha/beta 1)
- PTTG1 (PTTG1 regulator of sister chromatid separation, securin)
- HSPA1A (heat shock protein family A (Hsp70) member 1A)
- KIF20A (kinesin family member 20A)
- CENPU (centromere protein U)
- EPHX1 (epoxide hydrolase 1)
- ANP32E (acidic nuclear phosphoprotein 32 family member E)
- HACD3 (3-hydroxyacyl-CoA dehydratase 3)
- CDC25A (cell division cycle 25A)
- CRYAB (crystallin alpha B)
- MELK (maternal embryonic leucine zipper kinase)
- CKS1B (CDC28 protein kinase regulatory subunit 1B)
- MYBL2 (MYB proto-oncogene like 2)
- GCH1 (GTP cyclohydrolase 1)
- LYN (LYN proto-oncogene, Src family tyrosine kinase)
- CENPA (centromere protein A)
- KRT5 (keratin 5)
- ATAD2 (ATPase family AAA domain containing 2)
- EBP (EBP cholestenol delta-isomerase)
- RAB5IF (RAB5 interacting factor)
- FOXM1 (forkhead box M1)
- SLPI (secretory leukocyte peptidase inhibitor)
- CA2 (carbonic anhydrase 2)
- DHCR24 (24-dehydrocholesterol reductase)
- SRM (spermidine synthase)
- LTF (lactotransferrin)
- AURKA (aurora kinase A)
- KRT14 (keratin 14)
- PBK (PDZ binding kinase)
- BIRC5 (baculoviral IAP repeat containing 5)
- FABP4 (fatty acid binding protein 4)
- MALT1 (MALT1 paracaspase)
- NEFH (neurofilament heavy chain)
- CDC20 (cell division cycle 20)
- SCGB2A2 (secretoglobin family 2A member 2)
- IGHD (immunoglobulin heavy constant delta)
- AEBP1 (AE binding protein 1)
- MICAL2 (microtubule associated monooxygenase, calponin and LIM domain containing 2)
- AK4 (adenylate kinase 4)
- FAS (Fas cell surface death receptor)
- SFN (stratifin)
- PEG10 (paternally expressed 10)
- DBF4 (DBF4-CDC7 kinase regulatory subunit)
- PDZK1 (PDZ domain containing 1)
- STMN1 (stathmin 1)
- TYMS (thymidylate synthetase)
- HOXA5 (homeobox A5)
- PCLAF (PCNA clamp associated factor)
- G0S2 (G0/G1 switch 2)
- PFKP (phosphofructokinase, platelet)
- CALCA (calcitonin related polypeptide alpha)
- DEPDC1 (DEP domain containing 1)
- FDFT1 (farnesyl-diphosphate farnesyltransferase 1)
- RRM2 (ribonucleotide reductase regulatory subunit M2)
- LBR (lamin B receptor)
- CCL19 (C-C motif chemokine ligand 19)
- NR2F6 (nuclear receptor subfamily 2 group F member 6)
- GYG1 (glycogenin 1)
- MSMO1 (methylsterol monooxygenase 1)
- IFRD2 (interferon related developmental regulator 2)
- ZWINT (ZW10 interacting kinetochore protein)
- KPNA2 (karyopherin subunit alpha 2)
- UBE2S (ubiquitin conjugating enzyme E2 S)
- S100A2 (S100 calcium binding protein A2)

Gene list: BRD-K40175214_torin-1_SKBR3_24_h_0.04_um
